Organism: Homo sapiens
Source: Harmonizome dataset Carcinogenome Chemical Perturbation Carcinogenicity Signatures
Set type: small molecule perturbation
Association: gene-small molecule perturbation associations by differential expression of gene following small molecule perturbation
Measurement: gene expression by L1000 assay

Increased expression (4):
LAGE3, FKBP14, TMEM50A, DDX42

Decreased expression (4):
KRT7, S100A8, MCUR1, KRT14

Set: CRCGN015_MCF10A_48H:D23
n,n-dimethyl-n'-[3-(trifluoromethyl)phenyl]urea 32.18 um perturbation at 48 h in MCF10A (Carcinogenome)
